harmine-5855
Homo sapiens, Harmonizome dataset CMAP Signatures of Differentially Expressed Genes for Small Molecules

Set type: small molecule perturbation
Association: gene-small molecule associations by differential expression of gene following small molecule perturbation
Measurement: gene expression by microarray

Increased expression (99):
- ACTG2 (actin gamma 2, smooth muscle)
- ALDH8A1 (aldehyde dehydrogenase 8 family member A1)
- ANKRD10 (ankyrin repeat domain 10)
- ARHGDIA (Rho GDP dissociation inhibitor alpha)
- ASAP3 (ArfGAP with SH3 domain, ankyrin repeat and PH domain 3)
- ATP10B (ATPase phospholipid transporting 10B (putative))
- AURKC (aurora kinase C)
- BAAT (bile acid-CoA:amino acid N-acyltransferase)
- BICD1 (BICD cargo adaptor 1)
- BIRC5 (baculoviral IAP repeat containing 5)
- BRF2 (BRF2 general transcription factor IIIB subunit)
- BTBD18 (BTB domain containing 18)
- C2CD2L (C2CD2 like)
- CASP10 (caspase 10)
- CBX5 (chromobox 5)
- CDK13 (cyclin dependent kinase 13)
- CDKL3 (cyclin dependent kinase like 3)
- CITED2 (Cbp/p300 interacting transactivator with ED-rich tail 2)
- COL14A1 (collagen type XIV alpha 1 chain)
- COL1A1 (collagen type I alpha 1 chain)
- CREBZF (CREB/ATF bZIP transcription factor)
- CREM (cAMP responsive element modulator)
- CSTF3 (cleavage stimulation factor subunit 3)
- CTSF (cathepsin F)
- CXCL6 (C-X-C motif chemokine ligand 6)
- CYP2C9 (cytochrome P450 family 2 subfamily C member 9)
- DPF3 (double PHD fingers 3)
- DYNC1LI2 (dynein cytoplasmic 1 light intermediate chain 2)
- EGR1 (early growth response 1)
- ELOA2 (elongin A2)
- FGF18 (fibroblast growth factor 18)
- FST (follistatin)
- GP6 (glycoprotein VI platelet)
- GPR37 (G protein-coupled receptor 37)
- GRK3 (G protein-coupled receptor kinase 3)
- GTF2I (general transcription factor IIi)
- HBS1L (HBS1 like translational GTPase)
- HCFC1R1 (host cell factor C1 regulator 1)
- HMGN5 (high mobility group nucleosome binding domain 5)
- HNRNPD (heterogeneous nuclear ribonucleoprotein D)
- HOXA11 (homeobox A11)
- HOXB7 (homeobox B7)
- IL16 (interleukin 16)
- INHBA (inhibin subunit beta A)
- INPP5J (inositol polyphosphate-5-phosphatase J)
- KCNAB1 (potassium voltage-gated channel subfamily A regulatory beta subunit 1)
- KDM5C (lysine demethylase 5C)
- KRT86 (keratin 86)
- LEFTY1 (left-right determination factor 1)
- LHX1 (LIM homeobox 1)
- LMF2 (lipase maturation factor 2)
- LOC157562
- LOC257152
- LRP4 (LDL receptor related protein 4)
- MAPK7 (mitogen-activated protein kinase 7)
- MED18 (mediator complex subunit 18)
- MEG3 (maternally expressed 3)
- MLLT10 (MLLT10 histone lysine methyltransferase DOT1L cofactor)
- MORC1 (MORC family CW-type zinc finger 1)
- MTHFD2L (methylenetetrahydrofolate dehydrogenase (NADP+ dependent) 2 like)
- MUC1 (mucin 1, cell surface associated)
- MYH14 (myosin heavy chain 14)
- N4BP2L1 (NEDD4 binding protein 2 like 1)
- N4BP2L2 (NEDD4 binding protein 2 like 2)
- NGDN (neuroguidin)
- NRXN3 (neurexin 3)
- NTRK2 (neurotrophic receptor tyrosine kinase 2)
- NUDT6 (nudix hydrolase 6)
- PCDHB12 (protocadherin beta 12)
- PDE4DIP (phosphodiesterase 4D interacting protein)
- PLD3 (phospholipase D family member 3)
- PLXNA2 (plexin A2)
- PRKAR1B (protein kinase cAMP-dependent type I regulatory subunit beta)
- PRPF18 (pre-mRNA processing factor 18)
- PRSS8 (serine protease 8)
- PVR (PVR cell adhesion molecule)
- PVT1 (Pvt1 oncogene)
- RACK1 (receptor for activated C kinase 1)
- RFPL3S (RFPL3 antisense)
- ROM1 (retinal outer segment membrane protein 1)
- RRP12 (ribosomal RNA processing 12 homolog)
- RSL1D1 (ribosomal L1 domain containing 1)
- SCG5 (secretogranin V)
- SELPLG (selectin P ligand)
- SKIL (SKI like proto-oncogene)
- SMC4 (structural maintenance of chromosomes 4)
- SOX30 (SRY-box transcription factor 30)
- STATH (statherin)
- STS (steroid sulfatase)
- SULT1A2 (sulfotransferase family 1A member 2)
- TAF9B (TATA-box binding protein associated factor 9b)
- TLE4 (TLE family member 4, transcriptional corepressor)
- TNFSF15 (TNF superfamily member 15)
- UBA7 (ubiquitin like modifier activating enzyme 7)
- WIPF1 (WAS/WASL interacting protein family member 1)
- ZBTB1 (zinc finger and BTB domain containing 1)
- ZFYVE9 (zinc finger FYVE-type containing 9)
- ZNF500 (zinc finger protein 500)
- ZNF606 (zinc finger protein 606)

Decreased expression (98):
- NVL (nuclear VCP like)
- PIGA (phosphatidylinositol glycan anchor biosynthesis class A)
- TBC1D31 (TBC1 domain family member 31)
- MT1H (metallothionein 1H)
- PPM1H (protein phosphatase, Mg2+/Mn2+ dependent 1H)
- ZMIZ1 (zinc finger MIZ-type containing 1)
- UTP6 (UTP6 small subunit processome component)
- CHST10 (carbohydrate sulfotransferase 10)
- RSAD1 (radical S-adenosyl methionine domain containing 1)
- ZBTB3 (zinc finger and BTB domain containing 3)
- NSUN3 (NOP2/Sun RNA methyltransferase 3)
- DLEU2 (deleted in lymphocytic leukemia 2)
- MSL1 (MSL complex subunit 1)
- CRYBG3 (crystallin beta-gamma domain containing 3)
- PPT2 (palmitoyl-protein thioesterase 2)
- ARMCX5 (armadillo repeat containing X-linked 5)
- RNF121 (ring finger protein 121)
- FZD7 (frizzled class receptor 7)
- SCAF8 (SR-related CTD associated factor 8)
- RBM12 (RNA binding motif protein 12)
- RABGGTA (Rab geranylgeranyltransferase subunit alpha)
- TEDC2 (tubulin epsilon and delta complex 2)
- ACVR1 (activin A receptor type 1)
- ZDHHC11 (zDHHC palmitoyltransferase 11)
- PPP1R9A (protein phosphatase 1 regulatory subunit 9A)
- SLC35A5 (solute carrier family 35 member A5)
- KIN (Kin17 DNA and RNA binding protein)
- BET1 (Bet1 golgi vesicular membrane trafficking protein)
- OFD1 (OFD1 centriole and centriolar satellite protein)
- RCOR3 (REST corepressor 3)
- ADRB2 (adrenoceptor beta 2)
- TAF12 (TATA-box binding protein associated factor 12)
- PLEKHA5 (pleckstrin homology domain containing A5)
- AP3M2 (adaptor related protein complex 3 subunit mu 2)
- CTPS1 (CTP synthase 1)
- NOC3L (NOC3 like DNA replication regulator)
- NPM3 (nucleophosmin/nucleoplasmin 3)
- FERRY3 (FERRY endosomal RAB5 effector complex subunit 3)
- CYP20A1 (cytochrome P450 family 20 subfamily A member 1)
- MST1R (macrophage stimulating 1 receptor)
- SLC39A1 (solute carrier family 39 member 1)
- PXDC1 (PX domain containing 1)
- KIZ (kizuna centrosomal protein)
- CEP70 (centrosomal protein 70)
- CLPX (caseinolytic mitochondrial matrix peptidase chaperone subunit X)
- HYAL2 (hyaluronidase 2)
- ZNF165 (zinc finger protein 165)
- SLC25A22 (solute carrier family 25 member 22)
- ZBED1 (zinc finger BED-type containing 1)
- STX18 (syntaxin 18)
- NAA38 (N-alpha-acetyltransferase 38, NatC auxiliary subunit)
- F3 (coagulation factor III, tissue factor)
- HCFC2 (host cell factor C2)
- GPHN (gephyrin)
- PTPN6 (protein tyrosine phosphatase non-receptor type 6)
- TTC17 (tetratricopeptide repeat domain 17)
- TRAF6 (TNF receptor associated factor 6)
- CENPE (centromere protein E)
- MSX1 (msh homeobox 1)
- TIPARP (TCDD inducible poly(ADP-ribose) polymerase)
- NOL8 (nucleolar protein 8)
- PARP16 (poly(ADP-ribose) polymerase family member 16)
- SMPDL3A (sphingomyelin phosphodiesterase acid like 3A)
- PUS7L (pseudouridine synthase 7 like)
- CUTC (cutC copper transporter)
- SLC31A2 (solute carrier family 31 member 2)
- ZNF33B (zinc finger protein 33B)
- CUEDC1 (CUE domain containing 1)
- DNMBP (dynamin binding protein)
- PLAU (plasminogen activator, urokinase)
- TWIST1 (twist family bHLH transcription factor 1)
- LOC730101 (uncharacterized LOC730101)
- DDX60 (DExD/H-box helicase 60)
- NAP1L3 (nucleosome assembly protein 1 like 3)
- ARAP2 (ArfGAP with RhoGAP domain, ankyrin repeat and PH domain 2)
- ARHGAP45 (Rho GTPase activating protein 45)
- DNMT3B (DNA methyltransferase 3 beta)
- SNUPN (snurportin 1)
- MCOLN1 (mucolipin TRP cation channel 1)
- GHR (growth hormone receptor)
- PEX2 (peroxisomal biogenesis factor 2)
- H1-0 (H1.0 linker histone)
- FGD6 (FYVE, RhoGEF and PH domain containing 6)
- DCAF16 (DDB1 and CUL4 associated factor 16)
- HEATR3 (HEAT repeat containing 3)
- WDR44 (WD repeat domain 44)
- NAP1L2 (nucleosome assembly protein 1 like 2)
- MEIS1 (Meis homeobox 1)
- GID4 (GID complex subunit 4 homolog)
- MAGEH1 (MAGE family member H1)
- FGD1 (FYVE, RhoGEF and PH domain containing 1)
- ZCCHC2 (zinc finger CCHC-type containing 2)
- KIF20B (kinesin family member 20B)
- GPR87 (G protein-coupled receptor 87)
- ARHGDIB (Rho GDP dissociation inhibitor beta)
- ARHGEF5 (Rho guanine nucleotide exchange factor 5)
- MEPCE (methylphosphate capping enzyme)
- TIMM10B (translocase of inner mitochondrial membrane 10B)
